Gene set: CA-98-SW47_0.1uM
Species: Homo sapiens
Database: Harmonizome dataset NIBR DRUG-seq U2OS MoA Box Gene Expression Profiles
Description: Dose=0.1uM, Cilostazol, Phosphodiesterase III Inhibitors targeting PDE2A (Novartis, 2754)
Link: https://pubchem.ncbi.nlm.nih.gov/compound/2754
Set type: drug perturbation
Association: gene-drug perturbation associations by differential expression of gene following drug perturbation
Measurement: gene expression by RNA-seq

Increased expression (48):
CTSA, BUD31, PQBP1, FAU, FBXW5, GNA12, TAGLN, PKMYT1, BLVRB, RPS16, GINS2, RPS15, ATOX1, RPL37A, NDUFA11, KRT18, RPLP2, MFGE8, UQCC3, MYL12B, NDUFB10, PPDPF, RPL18A, DNAJC6, GAPDH,
PSMB3, RNF114, POLR2L, RNF181, RPS7, C19orf33, NT5C, RPS5, MICALL2, RPS27, MICALL1, MLF2, RPLP0, TIMP1, LGALS1, UBC, TIMM17B, NME1, SNRPA, NDUFA13, PSMD12, HMGA1, PGRMC2

Decreased expression (26):
- ERH (ERH mRNA splicing and mitosis factor)
- ACTG1 (actin gamma 1)
- DHRS2 (dehydrogenase/reductase 2)
- YBX1 (Y-box binding protein 1)
- ID1 (inhibitor of DNA binding 1)
- PKM (pyruvate kinase M1/2)
- MRGBP (MRG domain binding protein)
- ZBTB48 (zinc finger and BTB domain containing 48)
- ADI1 (acireductone dioxygenase 1)
- TMEM186 (transmembrane protein 186)
- EIF1 (eukaryotic translation initiation factor 1)
- NME1-NME2 (NME1-NME2 readthrough)
- STMN1 (stathmin 1)
- IER5 (immediate early response 5)
- PAPOLA (poly(A) polymerase alpha)
- OSBPL5 (oxysterol binding protein like 5)
- ASDURF (ASNSD1 upstream open reading frame)
- POC1A (POC1 centriolar protein A)
- HILPDA (hypoxia inducible lipid droplet associated)
- ATP5PB (ATP synthase peripheral stalk-membrane subunit b)
- KAT7 (lysine acetyltransferase 7)
- CLDND1 (claudin domain containing 1)
- JTB (jumping translocation breakpoint)
- DNMT1 (DNA methyltransferase 1)
- PPA2 (inorganic pyrophosphatase 2)
- BCL10 (BCL10 immune signaling adaptor)
